CPC006 A375 6H-bibr1532-80.0
Homo sapiens, Enrichr library LINCS L1000 Chem Pert

Set type: genes differentially expressed after treatment with a drug or compound
Resource: https://clue.io/

Up-regulated or higher (13):
TJP1, SYTL2, JMJD7, ITGB3, ALDH7A1, TBC1D1, IL2RB, EPS8, NPBWR2, KAT8, PNLIPRP2, PID1, KLHL26

Down-regulated or lower (7):
PRKAR1A, APPBP2, CRB1, USP1, IGFBP2, ATXN7L1, AP3S2
